Organism: Homo sapiens
Source: Enrichr library LINCS L1000 Chem Pert
Set type: genes differentially expressed after treatment with a drug or compound
Resource: https://clue.io/

Up-regulated or higher (46):
IGF2BP3, HMGCR, MAOA, PIK3IP1, HMOX1, SCGB1D2, FDFT1, SCD, HBP1, FADS1, CFD, HMGCS1, EMP3, LDLR, KDM3A, SFRP1, MAGEA6, TP63, SCGB2A2, DHRS2, GPC3, ARID5B, PBX1, SGK1, CAST,
CD52, LAMA3, FN1, RGS5, SERPINA3, INSIG1, COL4A5, ST6GALNAC2, COL5A2, MYOF, KRT18, MYH11, MAGEA3, DST, CD163, NR2F2, SMAD3, GULP1, CD44, ME1, SYNM

Down-regulated or lower (24):
- PUF60 (poly(U) binding splicing factor 60)
- GREM1 (gremlin 1, DAN family BMP antagonist)
- COMP (cartilage oligomeric matrix protein)
- AOC1 (amine oxidase copper containing 1)
- RBM3 (RNA binding motif protein 3)
- IFI44L (interferon induced protein 44 like)
- CASP10 (caspase 10)
- GALNT12 (polypeptide N-acetylgalactosaminyltransferase 12)
- MX1 (MX dynamin like GTPase 1)
- ZFPM2 (zinc finger protein, FOG family member 2)
- KLK11 (kallikrein related peptidase 11)
- CYCS (cytochrome c, somatic)
- ENPP2 (ectonucleotide pyrophosphatase/phosphodiesterase 2)
- PROM1 (prominin 1)
- LY75 (lymphocyte antigen 75)
- FAM30A (family with sequence similarity 30 member A)
- PLAC8 (placenta associated 8)
- MAT2A (methionine adenosyltransferase 2A)
- HPRT1 (hypoxanthine phosphoribosyltransferase 1)
- GBP1 (guanylate binding protein 1)
- LAP3 (leucine aminopeptidase 3)
- SMCO4 (single-pass membrane protein with coiled-coil domains 4)
- CD24 (CD24 molecule)
- SLC39A4 (solute carrier family 39 member 4)

Gene set: LJP006 LNCAP 3H-MK-2206-10
